Organism: Homo sapiens
Source: Enrichr library LINCS L1000 Chem Pert
Set type: genes differentially expressed after treatment with a drug or compound
Resource: https://clue.io/

Up-regulated or higher (134):
- PPL (periplakin)
- TSC22D3 (TSC22 domain family member 3)
- UBE2B (ubiquitin conjugating enzyme E2 B)
- GOLGB1 (golgin B1)
- ZNF277 (zinc finger protein 277)
- LMO3 (LIM domain only 3)
- RIOK3 (RIO kinase 3)
- KLF6 (KLF transcription factor 6)
- RRAGC (Ras related GTP binding C)
- PKD1P1 (polycystin 1, transient receptor potential channel interacting pseudogene 1)
- PERP (p53 apoptosis effector related to PMP22)
- N4BP2L2 (NEDD4 binding protein 2 like 2)
- RRAGD (Ras related GTP binding D)
- MXI1 (MAX interactor 1, dimerization protein)
- CAMLG (calcium modulating ligand)
- PLCG2 (phospholipase C gamma 2)
- RPS4Y1 (ribosomal protein S4 Y-linked 1)
- FOS (Fos proto-oncogene, AP-1 transcription factor subunit)
- NINJ1 (ninjurin 1)
- CMAHP (cytidine monophospho-N-acetylneuraminic acid hydroxylase, pseudogene)
- LETMD1 (LETM1 domain containing 1)
- CTSA (cathepsin A)
- NPC2 (NPC intracellular cholesterol transporter 2)
- GADD45A (growth arrest and DNA damage inducible alpha)
- AMDHD2 (amidohydrolase domain containing 2)
- PHYH (phytanoyl-CoA 2-hydroxylase)
- ATF4 (activating transcription factor 4)
- TBC1D15 (TBC1 domain family member 15)
- FOXO4 (forkhead box O4)
- S100P (S100 calcium binding protein P)
- F13A1 (coagulation factor XIII A chain)
- RETREG2 (reticulophagy regulator family member 2)
- H2AC6 (H2A clustered histone 6)
- TPP1 (tripeptidyl peptidase 1)
- SELENOP (selenoprotein P)
- RBKS (ribokinase)
- SNHG32 (small nucleolar RNA host gene 32)
- PAPSS2 (3'-phosphoadenosine 5'-phosphosulfate synthase 2)
- HNMT (histamine N-methyltransferase)
- LINC00342 (long independently transcribed non-coding RNA 342)
- HDAC5 (histone deacetylase 5)
- CYB5R1 (cytochrome b5 reductase 1)
- NR1H3 (nuclear receptor subfamily 1 group H member 3)
- NEU1 (neuraminidase 1)
- PPP1R15A (protein phosphatase 1 regulatory subunit 15A)
- ABCA1 (ATP binding cassette subfamily A member 1)
- NPIPA1 (nuclear pore complex interacting protein family member A1)
- WDR37 (WD repeat domain 37)
- PAN2 (poly(A) specific ribonuclease subunit PAN2)
- CCNG2 (cyclin G2)
- FOSB (FosB proto-oncogene, AP-1 transcription factor subunit)
- PSAP (prosaposin)
- PIK3IP1 (phosphoinositide-3-kinase interacting protein 1)
- PLPP2 (phospholipid phosphatase 2)
- GNPDA1 (glucosamine-6-phosphate deaminase 1)
- NUPR1 (nuclear protein 1, transcriptional regulator)
- RSRP1 (arginine and serine rich protein 1)
- C1RL (complement C1r subcomponent like)
- CRIP1 (cysteine rich protein 1)
- MAFB (MAF bZIP transcription factor B)
- KLF7 (KLF transcription factor 7)
- SLC38A1 (solute carrier family 38 member 1)
- CDKN1C (cyclin dependent kinase inhibitor 1C)
- FCGR1BP (Fc gamma receptor Ib, pseudogene)
- EVI2A (ecotropic viral integration site 2A)
- RAD9A (RAD9 checkpoint clamp component A)
- CHI3L1 (chitinase 3 like 1)
- CDK2AP2 (cyclin dependent kinase 2 associated protein 2)
- SOD2 (superoxide dismutase 2)
- BASP1 (brain abundant membrane attached signal protein 1)
- ANKRD12 (ankyrin repeat domain 12)
- KYNU (kynureninase)
- CCNB1IP1 (cyclin B1 interacting protein 1)
- CDK12 (cyclin dependent kinase 12)
- NEAT1 (nuclear paraspeckle assembly transcript 1)
- JUN (Jun proto-oncogene, AP-1 transcription factor subunit)
- GOLGA8B (golgin A8 family member B)
- ST3GAL5 (ST3 beta-galactoside alpha-2,3-sialyltransferase 5)
- CAPN3 (calpain 3)
- RND3 (Rho family GTPase 3)
- HTATIP2 (HIV-1 Tat interactive protein 2)
- NT5C2 (5'-nucleotidase, cytosolic II)
- ICA1 (islet cell autoantigen 1)
- N4BP2L1 (NEDD4 binding protein 2 like 1)
- DMTF1 (cyclin D binding myb like transcription factor 1)
- COL10A1 (collagen type X alpha 1 chain)
- TRIM29 (tripartite motif containing 29)
- RGS10 (regulator of G protein signaling 10)
- PSMB8 (proteasome 20S subunit beta 8)
- SAT1 (spermidine/spermine N1-acetyltransferase 1)
- SYBU (syntabulin)
- CDK19 (cyclin dependent kinase 19)
- GOLGA8H (golgin A8 family member H)
- DNAJB2 (DnaJ heat shock protein family (Hsp40) member B2)
- DCLK1 (doublecortin like kinase 1)
- SIRT1 (sirtuin 1)
- HBP1 (HMG-box transcription factor 1)
- DDIT3 (DNA damage inducible transcript 3)
- KLHL24 (kelch like family member 24)
- STX1A (syntaxin 1A)
- H2BC8 (H2B clustered histone 8)
- HSPBAP1 (HSPB1 associated protein 1)
- COL11A1 (collagen type XI alpha 1 chain)
- TNFAIP2 (TNF alpha induced protein 2)
- CCPG1 (cell cycle progression 1)
- FOXO3 (forkhead box O3)
- TCTA (T cell leukemia translocation altered)
- P2RY13 (purinergic receptor P2Y13)
- SULT1C2 (sulfotransferase family 1C member 2)
- RB1CC1 (RB1 inducible coiled-coil 1)
- SPOCK1 (SPARC (osteonectin), cwcv and kazal like domains proteoglycan 1)
- SDC4 (syndecan 4)
- CCL18 (C-C motif chemokine ligand 18)
- GRN (granulin precursor)
- LOC399491
- RELB (RELB proto-oncogene, NF-kB subunit)
- KDM5B (lysine demethylase 5B)
- ISG20 (interferon stimulated exonuclease gene 20)
- GUSB (glucuronidase beta)
- SLC31A2 (solute carrier family 31 member 2)
- LAMB3 (laminin subunit beta 3)
- MINDY1 (MINDY lysine 48 deubiquitinase 1)
- VNN1 (vanin 1)
- RAP1GAP (RAP1 GTPase activating protein)
- LPIN1 (lipin 1)
- GPNMB (glycoprotein nmb)
- NPC1 (NPC intracellular cholesterol transporter 1)
- OPTN (optineurin)
- UAP1L1 (UDP-N-acetylglucosamine pyrophosphorylase 1 like 1)
- GOLGA8A (golgin A8 family member A)
- OSBPL1A (oxysterol binding protein like 1A)
- TSPAN4 (tetraspanin 4)
- EGR1 (early growth response 1)
- MAP1LC3B (microtubule associated protein 1 light chain 3 beta)

Down-regulated or lower (95):
- ACKR3 (atypical chemokine receptor 3)
- ADAMTS1 (ADAM metallopeptidase with thrombospondin type 1 motif 1)
- ADD3 (adducin 3)
- ALDH1A1 (aldehyde dehydrogenase 1 family member A1)
- ALDH1A2 (aldehyde dehydrogenase 1 family member A2)
- ALDH1A3 (aldehyde dehydrogenase 1 family member A3)
- ARL4C (ARF like GTPase 4C)
- ATP1B1 (ATPase Na+/K+ transporting subunit beta 1)
- CCL2 (C-C motif chemokine ligand 2)
- CCNA2 (cyclin A2)
- CCND1 (cyclin D1)
- CCND2 (cyclin D2)
- CDC6 (cell division cycle 6)
- CDK2 (cyclin dependent kinase 2)
- CNN3 (calponin 3)
- COL3A1 (collagen type III alpha 1 chain)
- CYB5A (cytochrome b5 type A)
- DDIT4 (DNA damage inducible transcript 4)
- DEFB1 (defensin beta 1)
- ECI2 (enoyl-CoA delta isomerase 2)
- EIF4E (eukaryotic translation initiation factor 4E)
- ELAVL1 (ELAV like RNA binding protein 1)
- EPB41L2 (erythrocyte membrane protein band 4.1 like 2)
- EPB41L3 (erythrocyte membrane protein band 4.1 like 3)
- EPHB2 (EPH receptor B2)
- EREG (epiregulin)
- FABP1 (fatty acid binding protein 1)
- FABP4 (fatty acid binding protein 4)
- FABP5 (fatty acid binding protein 5)
- FEN1 (flap structure-specific endonuclease 1)
- FGFR4 (fibroblast growth factor receptor 4)
- FSTL1 (follistatin like 1)
- G0S2 (G0/G1 switch 2)
- GINS1 (GINS complex subunit 1)
- GINS2 (GINS complex subunit 2)
- HMBS (hydroxymethylbilane synthase)
- HNRNPAB (heterogeneous nuclear ribonucleoprotein A/B)
- HPRT1 (hypoxanthine phosphoribosyltransferase 1)
- ID1 (inhibitor of DNA binding 1)
- IGFBP3 (insulin like growth factor binding protein 3)
- IGLL1 (immunoglobulin lambda like polypeptide 1)
- ITGA4 (integrin subunit alpha 4)
- ITGA6 (integrin subunit alpha 6)
- ITM2A (integral membrane protein 2A)
- KPNA2 (karyopherin subunit alpha 2)
- LAPTM4B (lysosomal protein transmembrane 4 beta)
- LMNB1 (lamin B1)
- MCM3 (minichromosome maintenance complex component 3)
- MCM5 (minichromosome maintenance complex component 5)
- MCM6 (minichromosome maintenance complex component 6)
- ME2 (malic enzyme 2)
- MFAP4 (microfibril associated protein 4)
- MYCBP (MYC binding protein)
- MYH10 (myosin heavy chain 10)
- NAT1 (N-acetyltransferase 1)
- NLRP2 (NLR family pyrin domain containing 2)
- NOLC1 (nucleolar and coiled-body phosphoprotein 1)
- NPY1R (neuropeptide Y receptor Y1)
- NR2F2 (nuclear receptor subfamily 2 group F member 2)
- NTS (neurotensin)
- OLFM4 (olfactomedin 4)
- PBK (PDZ binding kinase)
- PCK1 (phosphoenolpyruvate carboxykinase 1)
- PEG10 (paternally expressed 10)
- PHGDH (phosphoglycerate dehydrogenase)
- PLAT (plasminogen activator, tissue type)
- PODXL (podocalyxin like)
- POLE2 (DNA polymerase epsilon 2, accessory subunit)
- PPARG (peroxisome proliferator activated receptor gamma)
- PSPH (phosphoserine phosphatase)
- RCAN1 (regulator of calcineurin 1)
- RCAN2 (regulator of calcineurin 2)
- REG3A (regenerating family member 3 alpha)
- RFC3 (replication factor C subunit 3)
- RGS4 (regulator of G protein signaling 4)
- RRM2 (ribonucleotide reductase regulatory subunit M2)
- SFRP1 (secreted frizzled related protein 1)
- SIK1 (salt inducible kinase 1)
- SKP2 (S-phase kinase associated protein 2)
- SLC16A1 (solute carrier family 16 member 1)
- SORD (sorbitol dehydrogenase)
- TFDP1 (transcription factor Dp-1)
- TFPI2 (tissue factor pathway inhibitor 2)
- TFRC (transferrin receptor)
- TIMELESS (timeless circadian regulator)
- TK1 (thymidine kinase 1)
- TMEM109 (transmembrane protein 109)
- TMEM47 (transmembrane protein 47)
- TMEM97 (transmembrane protein 97)
- TMPO (thymopoietin)
- TPM4 (tropomyosin 4)
- TSEN2 (tRNA splicing endonuclease subunit 2)
- TUBB6 (tubulin beta 6 class V)
- TUBG1 (tubulin gamma 1)
- VRK1 (VRK serine/threonine kinase 1)

Gene list: LJP005 HCC515 24H-torin-2-1.11
